Organism: Homo sapiens
Source: Enrichr library LINCS L1000 Chem Pert
Set type: genes differentially expressed after treatment with a drug or compound
Resource: https://clue.io/

Up-regulated or higher (32):
AHCYL2 C1GALT1 ATF4 CRB1 ABLIM1 ASMT CNOT8 EHMT1 PLS1 FGFR3 ACTB CALU CD8B GYG2 AASS CDC14A CCL5 ANGPT2 IFI44L ALDH6A1 HHLA1 CASKIN2 RETREG2 PGRMC1 C6orf47
AURKA PTGDR BCAP29 H4C4 CENPN MNAT1 AKT3

Down-regulated or lower (4):
ATXN2L C6orf62 CYCS KDM3A

Gene set: CPC019 VCAP 6H-BRD-K23282736-10.0
